NU-1025-313
Homo sapiens, Harmonizome dataset CMAP Signatures of Differentially Expressed Genes for Small Molecules

Set type: small molecule perturbation
Association: gene-small molecule associations by differential expression of gene following small molecule perturbation
Measurement: gene expression by microarray

Increased expression (100):
- LINC00574 (long independently transcribed non-coding RNA 574)
- DELE1 (DAP3 binding cell death enhancer 1)
- MYL1 (myosin light chain 1)
- CSTF2T (cleavage stimulation factor subunit 2 tau variant)
- CYP19A1 (cytochrome P450 family 19 subfamily A member 1)
- FXYD1 (FXYD domain containing ion transport regulator 1)
- NR4A1 (nuclear receptor subfamily 4 group A member 1)
- ACAN (aggrecan)
- ME1 (malic enzyme 1)
- PRSS53 (serine protease 53)
- ATP6V0A1 (ATPase H+ transporting V0 subunit a1)
- ZCCHC24 (zinc finger CCHC-type containing 24)
- RUNDC3A (RUN domain containing 3A)
- TMEM161A (transmembrane protein 161A)
- C4BPA (complement component 4 binding protein alpha)
- ELOB (elongin B)
- GAS7 (growth arrest specific 7)
- CPSF1 (cleavage and polyadenylation specific factor 1)
- CHRM4 (cholinergic receptor muscarinic 4)
- GNA14 (G protein subunit alpha 14)
- IL11 (interleukin 11)
- B3GAT3 (beta-1,3-glucuronyltransferase 3)
- TMC6 (transmembrane channel like 6)
- LGALS8 (galectin 8)
- BICD2 (BICD cargo adaptor 2)
- PLEK2 (pleckstrin 2)
- SBNO2 (strawberry notch homolog 2)
- CYP1A1 (cytochrome P450 family 1 subfamily A member 1)
- RAPGEFL1 (Rap guanine nucleotide exchange factor like 1)
- CHRNB2 (cholinergic receptor nicotinic beta 2 subunit)
- AGRN (agrin)
- KCTD13 (potassium channel tetramerization domain containing 13)
- ADAM22 (ADAM metallopeptidase domain 22)
- PKD2L1 (polycystin 2 like 1, transient receptor potential cation channel)
- VARS1 (valyl-tRNA synthetase 1)
- MYO7A (myosin VIIA)
- PIEZO2 (piezo type mechanosensitive ion channel component 2)
- HTR4 (5-hydroxytryptamine receptor 4)
- VPS13D (vacuolar protein sorting 13 homolog D)
- ITFG2 (integrin alpha FG-GAP repeat containing 2)
- CA11 (carbonic anhydrase 11 (inactive))
- PPM1F (protein phosphatase, Mg2+/Mn2+ dependent 1F)
- CYP1B1 (cytochrome P450 family 1 subfamily B member 1)
- ARSA (arylsulfatase A)
- WDR91 (WD repeat domain 91)
- ITGB5 (integrin subunit beta 5)
- CEACAM5 (CEA cell adhesion molecule 5)
- CBX2 (chromobox 2)
- NFKBIB (NFKB inhibitor beta)
- MALT1 (MALT1 paracaspase)
- AGFG2 (ArfGAP with FG repeats 2)
- FXR2 (FMR1 autosomal homolog 2)
- TIMM44 (translocase of inner mitochondrial membrane 44)
- TBC1D30 (TBC1 domain family member 30)
- KHNYN (KH and NYN domain containing)
- KDM4B (lysine demethylase 4B)
- RBMS2 (RNA binding motif single stranded interacting protein 2)
- PRKD3 (protein kinase D3)
- PIK3IP1 (phosphoinositide-3-kinase interacting protein 1)
- RPAIN (RPA interacting protein)
- MEP1B (meprin A subunit beta)
- NPAT (nuclear protein, coactivator of histone transcription)
- MYL10 (myosin light chain 10)
- TRADD (TNFRSF1A associated via death domain)
- TTC39A (tetratricopeptide repeat domain 39A)
- TUT1 (terminal uridylyl transferase 1, U6 snRNA-specific)
- INPP4A (inositol polyphosphate-4-phosphatase type I A)
- LRCH1 (leucine rich repeats and calponin homology domain containing 1)
- FBXO38 (F-box protein 38)
- GRM2 (glutamate metabotropic receptor 2)
- ERCC2 (ERCC excision repair 2, TFIIH core complex helicase subunit)
- ZFP36 (ZFP36 zinc finger CCCH-type)
- TBC1D8 (TBC1 domain family member 8)
- CYP46A1 (cytochrome P450 family 46 subfamily A member 1)
- ARHGAP45 (Rho GTPase activating protein 45)
- MYO1F (myosin IF)
- DGCR2 (DiGeorge syndrome critical region gene 2)
- RNASE2 (ribonuclease A family member 2)
- ODF2 (outer dense fiber of sperm tails 2)
- PCGF1 (polycomb group ring finger 1)
- DLEC1 (DLEC1 cilia and flagella associated protein)
- SPTB (spectrin beta, erythrocytic)
- HTR1B (5-hydroxytryptamine receptor 1B)
- FOXRED2 (FAD dependent oxidoreductase domain containing 2)
- ASCL3 (achaete-scute family bHLH transcription factor 3)
- TRIL (TLR4 interactor with leucine rich repeats)
- CFAP410 (cilia and flagella associated protein 410)
- DST (dystonin)
- TEDC2 (tubulin epsilon and delta complex 2)
- KCNAB2 (potassium voltage-gated channel subfamily A regulatory beta subunit 2)
- SAP18 (Sin3A associated protein 18)
- HIVEP3 (HIVEP zinc finger 3)
- DVL2 (dishevelled segment polarity protein 2)
- ACOT11 (acyl-CoA thioesterase 11)
- TCL1A (TCL1 family AKT coactivator A)
- SPTBN1 (spectrin beta, non-erythrocytic 1)
- KRI1 (KRI1 homolog)
- DENND3 (DENN domain containing 3)
- CDC14A (cell division cycle 14A)
- OR7E47P (olfactory receptor family 7 subfamily E member 47 pseudogene)

Decreased expression (97):
ABCA11P ADM2 ALPK1 ALX3 AMOT AMOTL2 AMPH APBB1 AQP8 ARHGEF17 ARHGEF6 ATP8B2 ATXN8OS BAGE C2 CCDC87 CDK5RAP2 CHODL CLXN CRYGA CYB5R2 EGLN3 ELOVL4 FANCF GAS8-AS1
GLRA2 GPX5 GSTA4 HCG4B HOXB9 HOXD11 HPX IFI27 IFIT1 IFNA5 IHH IL13 ISG15 KCNC1 KDM8 KIFC3 KIR2DL3 KLHL3 KRT85 KYAT3 LILRA6 LIN7A LINC00339 LOC100286895 LOC145678
MMP8 MNMIP1 MSL2 MTERF4 NAT8B NOL12 NPY6RP OR52A1 OR7A17 PDCD1 PECR PIK3C2B PLA2G2A POLI PRRG2 PRSS2 PTPRT RAB33A RASL10A RDH8 ROPN1B RSPH6A SEMA3G SIGLEC5 SLC34A2
SLC39A2 SLC6A3 SLC8B1 SOX18 SPRR1B TEX13B THBS2 TMEM209 TMPRSS5 TNNC2 TSHZ2 TSPAN7 UBTD1 UNC93B1 VASP VEZT VIM VSIG4 ZC4H2 ZNF211 ZNF286A ZNF358
